Organism: Homo sapiens
Source: Harmonizome dataset GEO Signatures of Differentially Expressed Genes for Viral Infections
Set type: virus perturbation
Association: gene-virus associations by differential expression of gene following viral infection
Measurement: gene expression by microarray

Increased expression (300):
HLA-G, RPSA, OR1L3, HOTTIP, MYO1G, OFCC1, ARHGAP36, PPM1E, PDE4B, RGS3, RLIM, LOC643441, ADORA3, RHPN2, TNF, ZC3H4, CDH4, PDIA2, MMD, CASZ1, RGPD5, MCAM, NAP1L2, TENT5D, ZNF433,
MTA1, WFIKKN2, GFRA1, CXCL3, RET, SPEN, TLR4, TJP1, DUSP8, REV3L, GCSAML, TLK1, PLD6, ELOA2, RXFP2, CHD9, SSX2, CLCA1, DCBLD1, PRKAB1, KRTAP9-3, ERC1, ZNF627, ZNF471, INTS6,
ATOSB, PHF11, SMAD2, ZNF184, PAX1, ZBTB10, LOC284412, TACR3, RPS2P32, AKIRIN1, MB21D2, ZNF79, LOC100131170, UPK1A, PKLR, NLGN4Y, UBR1, DYRK2, MAP4K5, ANK1, INO80, NFE2L3, NAPSB, ZNF398, LRRTM3,
WAC, DISP3, SIDT1, PDE4D, MAGEB4, TMTC2, OR51B2, PRMT8, RNF152, PKN2, ZC3H12A, PPP6C, PER1, NKX2-2, PPP1R3F, CYTH4, OVOL1, LINC02145, PPP1R17, ZNFX1, PAWR, ZCCHC13, KLF6, FGFR1OP2, DUSP1,
PIK3R3, ECSCR, KCNJ5, ZBTB38, ECE2, SURF2, IGSF22, SP8, ZFX, ZNF644, RCN1, OR11G2, SCML2, BEAN1, HES1, CREB5, POM121, TAS2R4, TSPY3, CATSPERG, FOS, H1-6, FERMT2, TEX36, MYC,
DLAT, TP73, ATP8B1, ARHGAP20, BRWD3, LSAMP, SMG7-AS1, FOSB, SLC25A13, GPR174, RIOK3, OLR1, SLC25A51, C3orf36, LOC643201, FNIP1, SFTPB, IFNB1, DHX9, ZNF217, NFX1, DDX60L, CFLAR, ZNF213, ATL2,
NPSA, SEMA6D, SNIP1, KRTAP13-3, BBOX1, ARHGAP5, SERPINB7, FXYD6, ZNF654, LOC100507033, TMEM41A, ATOSA, CRY2, BOLL, BLK, AXIN1, BHLHA15, AHR, PPP4R4, MARCHF7, NR3C1, WFDC12, TWIST1, IREB2, PRKG1,
YBX1, LOC100131131, G3BP2, ACHE, KCNK10, EGR2, TLK2, NIPBL, RIF1, HSD3B1, A4GNT, JAK2, BOD1L1, TRIM56, PDE6H, YWHAE, ZC3H11A, SERTAD2, RP9, NOL4, UBE2D3, REL, TRANK1, SERPIND1, PARP14,
CHCHD5, FAM13B, PTP4A1, HDAC9, CCDC26, CWH43, CEND1, ZCCHC8, GPATCH2L, CD36, CCL5, ARID4B, CXCL2, UBA2, STT3B, EGR1, PDGFRB, PPP1R2, C5orf47, CFHR1, GADD45G, LGALS9, CYP51A1, CNKSR3, EGR3,
ADGRA1, MMP27, UTS2, MUC22, CSRNP1, RETN, PAPOLG, ZCCHC18, FBXO11, TMC1, MYO1C, ITK, ST6GAL2, MIER1, SLC25A3, ACP4, UQCRFS1, CCL20, NR4A3, FBXW7, BLTP1, SYNE1, SPDYE3, UVRAG, SPAG11B,
PPM1G, E2F4, JMJD1C, STAG1, TSC22D2, NECAP1, SLC6A1, UPK1B, LHX3, LINC00690, EFCAB3, LINC00473, GCC2, CLIP1, CDK12, TMEM38A, IL1A, MIXL1, JAKMIP2, DUSP7, MS4A12, JUNB, SLC25A2, PARP12, GPCPD1,
CNDP2, MAST4, KLF5, CFAP74, SFSWAP, OSGIN1, CYP1A1, ALX1, ENDOU, LDHAL6A, HBBP1, MSC, N4BP1, OR4N4, GPR31, PTX3, LY6H, PLPP4, COG3, S100A12, ARID3B, CDH6, ATF3, NR1D2, ZCCHC2

Decreased expression (300):
SMARCD2, SLC44A5, HOOK3, TEX14, GNAQ, ARMH4, RPL32P3, MAPKAPK5-AS1, CAPS, TMEM67, LEPROTL1, FYB1, GIT2, MYO1E, ZDHHC21, CHCHD2, KCNA3, LOC440570, LY6G5B, PTAR1, CBR1, TMC6, FLVCR1-DT, COMMD6, TSPAN8,
MAGI2, CEP112, LOC100129781, GOLGA2, SVEP1, MBD2, FBXO3, MELTF, PLPP5, NDUFAF4, MDH1, NTF4, FIG4, PPBPP2, OIP5-AS1, DMD, FZD4, ARMCX4, FAM117A, CLYBL, GGACT, NXT2, NKAIN3, CFAP68, UBXN8,
TMEM154, PUS7L, C11orf21, POM121L8P, GSTM2P1, DNAJC3-DT, HMGB1, TUBGCP4, STAC3, LRRC7, SPTSSA, AP1S2, RSU1, OTOP1, CCDC90B, GUCA1A, SLC9A6, BACE2, LOC100131532, DYNC1I2, CD59, LOC399815, CENPF, SPP1, TXLNB,
C11orf58, NEK9, POLG, PPCS, NOSTRIN, NUP107, EFCAB11, PRSS33, ACADSB, LDB2, SEC62, SECISBP2, ACAD8, GSTO2, POGLUT2, CDH2, PBX1, GKAP1, LMOD3, CYSLTR2, MYOC, OSTC, RALGDS, TRNAU1AP, FAM106A,
PMS1, UEVLD, COMMD8, DEPDC1B, PROM1, MBTD1, EFCAB13, PIGK, MYOM3, LIN9, HP1BP3, NDUFA5, BLOC1S5, IGIP, CCDC146, TMEM64, LIFR-AS1, C22orf15, PGLYRP2, PCGF3, PRIM2, EIF4H, TAF9, PNPLA4, ANK3,
ADCY10P1, SSX4B, SPMAP1, PIGU, DEFB114, BORCS7, ADAM11, SWT1, LINC01558, RPL14, NUDT6, LOC645166, SPTLC1, KIF4A, ZNF284, WLS, CYP2A7P1, IMPACT, SFXN5, GCM2, P4HA2, LOC100507557, ARHGAP6, LOC338620, KCTD9,
CNN1, SPAG7, RAB2A, GRB14, CBX3, AGAP2, NLRP10, RDH12, TMEM41B, B4GALNT2, CYP2C18, DPY19L4, CSRNP3, KRT20, FBXO9, PDCD4, SKA2, SCCPDH, CMC1, OSBPL3, CHST2, FBXO4, CDCA7, EEIG1, ATP6V1E2,
TMEM220, GPRIN3, TP53INP1, SLC16A12, ZNF616, PRDM16, TIGD2, SRBD1, SYN3, NUDT11, PSG4, NHLRC3, MAP3K3, ORMDL2, MMS19, TMEM167A, GUSBP4, HIGD1A, FOLH1, NME8, MBNL3, CCL13, MAP2K6, PPP2R5C, FAM161A,
TBC1D19, HIP1R, SLC22A9, FGGY, FAM47B, OR2L13, SLC66A3, CEP19, ANKRD13C, LEFTY1, MARCKS, LINGO1, HOXB8, MRPL43, SLC9B1, FOXO4, MAPK8IP1, ITGB7, WDHD1, UBE2E2, RPS20, ACTRT1, KCNG1, HNRNPH3, CYSTM1,
SERTAD4BP, SLC25A40, ALG10, TMEM230, BKGD, SUB1, ANKS6, FAM9B, TRAK2, CLDN12, JPT2, NEFL, ARHGAP30, PSIP1, SLC35G1, LIPC, GFM2, ARL3, ARB2A, RIDA, MORN2, TNP1, ESM1, ACO1, ICA1L,
CREG1, WBP4, CDHR3, UBE2N, MRPL42, ENY2, ZFYVE16, ANKHD1, SEH1L, ANAPC10, TTC33, CDADC1, LRRC63, BBS1, PLSCR4, PLEKHH2, OR7E156P, H3C1, SMYD1, PPIL6, OLIG3, CT45A1, ADAP2, SPATA12, CELA3B,
TF, NREP, CFAP298, BCL2A1, MACF1, FAM41C, FANCM, ATP2B2, CUL5, SUPT4H1, GNG2, SPEG, PDE6D, GNPDA2, RPS6KA3, NHLRC2, ELMOD3, DTWD1, LYPD6, CBLL1, ARIH2, MAML3, TM9SF3, PRSS54, MBOAT2

Gene set: icSARS CoV_30Hour_None_GSE37827
Study: GSE37827
Link: http://www.ncbi.nlm.nih.gov/geo/query/acc.cgi?acc=GSE37827
